CRCGN010_HEPG2_24H:J11
Homo sapiens, Harmonizome dataset Carcinogenome Chemical Perturbation Carcinogenicity Signatures

4-(1-methyl-2-oxohydrazino)-1-(3-pyridinyl)-1-butanone 1.26 um perturbation at 24 h in HEPG2 (Carcinogenome)

Set type: small molecule perturbation
Association: gene-small molecule perturbation associations by differential expression of gene following small molecule perturbation
Measurement: gene expression by L1000 assay

Increased expression (52):
PPARG CARMIL1 UBQLN2 KLHL21 LCN2 BACE2 GSTZ1 INPP4B CHMP6 STIMATE IKZF1 HOXA10 EPHB2 MLLT11 KDM5A GNAI1 TIAM1 P4HTM RRAGA GATA3 NMU GATA2 CHN1 TBP VGLL4
GPATCH8 SSBP2 CYP19A1 BCL9 IKBKE DYRK3 AQP2 SPTAN1 RRS1 HBA1 DYNLT3 PCDHB11 FANCF TREM1 CD3E SLC27A3 APIP CLDN11 FRYL RTL8C SFXN1 F13A1 TNKS2 VAMP7 MEOX2
ACTR8 HEBP1

Decreased expression (35):
- IARS2 (isoleucyl-tRNA synthetase 2, mitochondrial)
- CNDP2 (carnosine dipeptidase 2)
- CCDC86 (coiled-coil domain containing 86)
- KDM3A (lysine demethylase 3A)
- CTSD (cathepsin D)
- TSPAN4 (tetraspanin 4)
- C2CD5 (C2 calcium dependent domain containing 5)
- HAT1 (histone acetyltransferase 1)
- TARBP1 (tRNA guanosine 2 -O-methyltransferase TARBP1)
- SLC7A5 (solute carrier family 7 member 5)
- CHMP4B (charged multivesicular body protein 4B)
- NGRN (neugrin, neurite outgrowth associated)
- TLCD3A (TLC domain containing 3A)
- DNTTIP2 (deoxynucleotidyltransferase terminal interacting protein 2)
- CD58 (CD58 molecule)
- FGFR4 (fibroblast growth factor receptor 4)
- ATP6V1D (ATPase H+ transporting V1 subunit D)
- PPP2R5E (protein phosphatase 2 regulatory subunit B'epsilon)
- YME1L1 (YME1 like 1 ATPase)
- JMJD1C (jumonji domain containing 1C)
- CTNND1 (catenin delta 1)
- CPNE3 (copine 3)
- FHOD1 (formin homology 2 domain containing 1)
- VSIG10 (V-set and immunoglobulin domain containing 10)
- IRX4 (iroquois homeobox 4)
- NECTIN3 (nectin cell adhesion molecule 3)
- REEP5 (receptor accessory protein 5)
- GCNT2 (glucosaminyl (N-acetyl) transferase 2 (I blood group))
- IDH1 (isocitrate dehydrogenase (NADP(+)) 1)
- MZT2A (mitotic spindle organizing protein 2A)
- RRAS2 (RAS related 2)
- NUP85 (nucleoporin 85)
- SNRPD3 (small nuclear ribonucleoprotein D3 polypeptide)
- GRHL2 (grainyhead like transcription factor 2)
- SRPK3 (SRSF protein kinase 3)
